Genes Down-Regulated In NPCs After HTT Knock Down GSE118088
Mus musculus, Enrichr library HDSigDB Mouse 2021

Study: GSE118088
Set type: gene signatures collected for Huntington's disease research
Resource: https://www.hdinhd.org/

Genes (478):
A4galt, Aatk, Acvrl1, Adam12, Adamts6, Adamtsl2, Adgra2, Adgrf4, Adgrg1, Adgrl4, Afap1l2, Aff3, Ak4, Aldh1a3, Angpt2, Angptl4, Ank1, Ank3, Ankrd37, Ap2a1, Apba1, Arhgap24, Arhgef6, Arrdc4, Asic4,
Ass1, Atp1a3, Atp1b1, Atp1b2, Atp8a2, B3galnt1, B3gat1, Baalc, Bcam, Begain, Bex1, Brinp2, Bscl2, Btbd17, C1ql1, C5ar1, C7, Cacna1h, Cacna2d1, Cacng7, Cadps, Calb1, Calcr, Card6, Cbln2,
Ccdc152, Ccdc3, Cckbr, Ccser1, Cd36, Cd68, Cd82, Cdc42bpg, Cdh11, Cdh7, Cdh8, Cdkn2a, Cdkn2b, Cend1, Cfap77, Chrna3, Chrnb4, Chst1, Cilp2, Ckb, Clec18a, Clic6, Cmklr1, Cmya5, Cnih2,
Cnr1, Cntn3, Cntn5, Cntnap2, Col14a1, Col1a1, Col1a2, Col25a1, Col3a1, Col4a3, Col4a4, Col4a6, Col5a2, Col5a3, Col6a2, Col8a1, Comt, Copz2, Cplx2, Cpne4, Cpne7, Crh, Crhbp, Crip1, Crppa,
Crym, Csmd1, Cspg4, Cthrc1, Cxcr4, Cytl1, Dach1, Dact1, Dclk1, Ddc, Diras1, Dkk1, Dkk4, Dlgap1, Dmrt3, Dmrta1, Dmtn, Dnajc5b, Dpysl3, Dusp1, Dusp10, Dusp26, Ednra, Eef1a2, Eepd1,
Egfl7, Egln3, Egr3, Ehhadh, Emid1, Emilin2, Emx2, Emx2os, Enox1, Epb41l4b, Epcam, Epha4, Epha7, Ephb1, Eps8l2, Eya4, F10, F12, Fabp4, Faim2, Fam181b, Fam50b, Fap, Fat3, Fbln2,
Fer1l4, Fgf14, Fgfr3, Fibcd1, Fibin, Fn1, Foxf1, Foxs1, Frrs1l, Fyb2, Fzd10, G0s2, Gabra5, Gabrb3, Gabrg3, Gas6, Gata6, Gch1, Gchfr, Gck, Gcnt2, Gipc3, Gipr, Glis1, Gnaz,
Gpc3, Gpr153, Gpr160, Gpr83, Gpr87, Gria1, Gria3, Grik2, Grin3a, Grtp1, Guca1a, H2ac19, H2aj, H3c2, Habp2, Hapln1, Hdac9, Hhipl1, Hic1, Hpcal4, Hr, Hs3st2, Hs6st2, Hspa2, Hspa4l,
Htra3, Htt, Id4, Ier5, Ifitm10, Igf2, Iglon5, Il18r1, Il1r1, Ina, Inafm1, Inhbb, Inpp5d, Iqsec3, Irak1, Itga11, Itm2c, Jag2, Junb, Kcng1, Kcnh2, Kcnip1, Kcnmb2, Kctd12, Kctd16,
Kctd20, Kif26a, Klf5, Klf9, Klhl4, Kremen2, Lamc2, Lamp3, Lamp5, Ldlrad4, Lgi1, Lgr5, Lhx1, Lingo1, Liph, Lmo1, Lox, Lrrtm2, Lrrtm3, Lynx1, Map7d2, Mapk11, Mapk13, Marveld2, Mfap4,
Mkrn3, Mmp7, Mpzl3, Msx2, Mybphl, Nanos1, Nat8l, Nckap5, Nebl, Nefl, Neil2, Neto1, Nfia, Nid2, Nkain2, Nlgn3, Nme3, Nos1, Nos2, Npnt, Nppc, Nptx1, Nqo2, Nr2f1, Nr2f2,
Nrg1, Nrg3, Nrp2, Nsg1, Nt5e, Ntrk3, Nts, Oca2, Olfm2, Olfm3, Olfml2b, Osbp2, Otx1, Otx2, P2ry1, P2ry14, Pamr1, Pcdh10, Pcdh15, Pcdh17, Pcdh8, Pcdhga10, Pcdhgb4, Pcsk1, Pde1a,
Pde1b, Pde1c, Pde4a, Pdia3, Pdlim1, Pdlim3, Pdpn, Pex5l, Pgam2, Pgm5, Phyhipl, Pik3ap1, Pik3cg, Plaur, Plcl2, Plekha6, Plppr2, Plvap, Plxna2, Pnma3, Pnmt, Postn, Pou2f2, Pou3f1, Ppp1r1a,
Ppp2r2b, Prdm16, Prkg1, Prps1, Prr7, Prrt4, Prrx1, Prune2, Psd, Ptchd4, Ptgds, Ptger4, Pthlh, Ptp4a3, Ptprn, Ptprz1, Ptx3, Pygm, Rab7b, Rapgef5, Rasgef1a, Rcan2, Rcn3, Reep1, Reps2,
Retreg1, Rgs16, Rgs8, Rgs9, Rhoh, Ripk4, Rnf128, Rnf144b, Rnf212, Robo2, Rpp25, Rps6ka6, Rtn4rl1, Runx1t1, Runx3, Ryr2, Ryr3, Sat1, Sbspon, Scn7a, Sdc2, Sema3a, Sema6d, Septin5, Serinc3,
Serpinb9h, Serpinf1, Sgcd, Sgk1, Shc4, Shisa2, Sigirr, Slc16a3, Slc17a9, Slc2a12, Slc30a8, Slc6a17, Slc6a9, Slc7a4, Slc8a3, Slc9a7, Slit3, Slitrk5, Smoc1, Smtnl2, Sned1, Sod3, Sorcs1, Sox1, Sox5,
Sox8, Sp8, Spata18, Spns2, Spock1, Spock2, Spon2, Srpx2, St6gal2, St6galnac5, Stac, Stard10, Stc1, Steap3, Stim2, Stmn2, Stum, Sulf1, Sulf2, Sv2c, Syne3, Synpr, Syt4, Syt7, Sytl1,
Tafa2, Tent5a, Tff1, Tfpi, Th, Thbd, Thbs2, Thbs4, Tinagl1, Tlr4, Tm4sf1, Tmcc3, Tmed10, Tmem132b, Tmem132c, Tmem132d, Tmem160, Tmem190, Tmod1, Tnfaip2, Tnfrsf10b, Tnfrsf18, Tnfsf10, Tnni1, Tox3,
Trh, Trim55, Tshz2, Tspan11, Tspo, Ttc29, Ttyh1, Ttyh2, Unc13a, Unc5a, Unc5d, Unc80, Vat1l, Vcan, Vegfa, Vgll3, Vmo1, Vsnl1, Wfdc1, Wfikkn1, Ywhaz, Zap70, Zdhhc23, Zfp28, Zfp42,
Zfpm2, Zmat3, Zmat4
